Organism: Homo sapiens
Source: CM4AI KOLF21J CRISPRi Gene Perturbation Atlas, Harmonizome

Up-regulated genes (294):
A3GALT2, ABCC3, ACADL, ACP4, ACVRL1, ADAMTS7, AIF1L, AKIP1, ALDOB, ALK, ALKAL1, AMDHD1, AMN, ANGPT4, ANKRD7, ANO3, ANXA8, ARHGAP9, ARHGDIB, ARMH2, ART3, ATF1, ATP13A4, B3GALT2, B3GNT9,
BGN, BHLHE41, BNC1, BTG4, C11orf42, C13orf46, C1orf202, C2CD4A, CA5A, CAGE1, CALHM2, CAMSAP1, CARD18, CASQ1, CBX8, CCDC188, CCDC70, CCK, CCL5, CCNI2, CCR8, CD79A, CD86, CDC20B, CDH8,
CDKN2A, CHAT, CHRNA10, CHRNB4, CIMIP7, CINP, CMKLR1, COL11A2, COMMD3, CPA4, CPLX1, CRHBP, CRYAB, CST11, CXCL16, CYP2F1, CYP4A22, DDIT3, DDX52, DLX3, DNAH8, DNAJC22, DND1, DNTTIP2, DYM,
ELAVL4, ELMO3, ELOA2, EMC4, ENG, EPHX4, EPX, FAIM2, FAM216B, FBXO5, FBXW10, FERMT2, FGF20, FGF23, FGF8, FNTA, FOXA3, FRMD8, FRMPD2, FXYD3, GABRR1, GBP4, GGN, GIPC3, GJB5,
GLRB, GNPTG, GOLGA6D, GPD1, GRAMD2A, GRIN3B, GSTA1, GSTM2, GTF3C6, H2BC1, H3C13, H4C14, HAPSTR2, HCN3, HHLA2, HLA-DOA, HLA-G, HMX1, HNF4G, HPCA, HTRA3, HYAL1, ICAM2, ICAM4, IGSF22,
IL11, IL18, IL31RA, INSYN1, ITGA10, JMY, KCNAB3, KCNMB1, KCNT1, KLHL34, KMO, LAIR1, LCT, LETM2, LHCGR, LOC122526780, LOC124902694, LOC124903233, LOC124904542, LRRC38, LRRC43, LRRK2, LYST, MAGIX, MAP3K6,
MAP9, MPIG6B, MROH5, MRPL19, MTREX, MUC22, MYL3, MYOM2, NEMP1, NGFR, NOXO1, NPIPA7, NPM3, NRAS, NRXN2, NT5C1B, NUDT8, NXPE4, OAS3, OR2B6, OR56A3, OR6A2, ORM2, OSBPL11, PANX2,
PAPOLB, PCDH20, PCDHGB1, PCDHGB3, PCSK1, PDE10A, PDF, PDGFB, PEAK3, PFN4, PGR, PIGZ, PIH1D2, PKD1L2, PKD2L1, PLA2G4D, PLK5, PLXDC1, PMM1, POLR2A, POLR2J2, POU5F2, PPBP, PRB3, PRDM12,
PRELP, PRKCI, PRRG2, PRRT4, PRSS50, PTGER4, PTGS1, PTPRC, PTPRM, PYROXD2, RAB36, RAB44, RAD9B, RANBP2, RASA4B, RASD1, RASD2, RASSF6, RBM44, RBMS3, REG4, RFT1, RFWD3, RHCE, RIMBP2,
RNASE11, RNF148, RORC, RPA2, RPS6KL1, RRH, RSPH1, SAA2, SAA4, SAFB2, SERPIND1, SFTPD, SGMS2, SHD, SIGLEC7, SLC11A1, SLC1A2, SLC23A1, SLC49A3, SLC6A20, SLC6A3, SLC9C2, SLX1B, SMG1, SMIM22,
SOD1, SORBS2, SPDYE8, SPEM1, SPHK1, SPI1, SPPL2B, STX18, TACSTD2, TBX1, TBX10, TCAP, TCIRG1, TDRD6, TEX48, TF, THEM6, THRSP, THTPA, TIMM17A, TIMM29, TLNRD1, TMC2, TNR, TRIM17,
TRIM55, TRPC7, TSPAN8, TTC22, TTC36, UBE2L5, UTF1, VN1R1, VSX1, WBP2NL, WDR93, WFDC1, ZBTB9, ZCRB1, ZNF391, ZNF404, ZNF528, ZNF829, ZPLD1

Silenced gene: GNG5
